Organism: Homo sapiens
Source: Harmonizome dataset LINCS L1000 CMAP Chemical Perturbation Consensus Signatures
Set type: small molecule perturbation
Association: gene-small molecule associations by differential expression of gene following small molecule perturbation
Measurement: gene expression by L1000 assay

Increased expression (235):
TMEM50A, TPK1, CD209, SLC75A1, C1S, HLA-DRB1, CFD, CXCL14, HLA-DRA, HLA-DPA1, IL21R, DCLK1, FBLN2, CCR7, C1QA, GOLM1, CORO2A, RUNX1T1, APOD, PTCH1, STMN2, FBLN1, CHRDL1, TNFSF14, SFMBT1,
MXRA5, TNFRSF9, FLVCR2, MAGI1, MAGEA1, CD84, ELAPOR1, ACKR1, RPL14, CHD7, SNX24, COL1A1, SV2B, BRD3, CBLB, TFF3, ZBTB24, CCL22, NKAIN1, LAMA2, MIR124-1HG, ITIH5, C1R, RELN, CLEC2D,
MECP2, PIEZO2, CADM3, KCND3, ADAM12, SVEP1, TTN, C1QB, GPM6B, MAF, MAB21L1, GRM6, PBX3, SLC2A6, NOP53, ZKSCAN1, SLC16A6, DES, CDK5RAP2, SETBP1, YWHAZ, RAI2, CD37, SERPINB9, SHANK2,
CCL13, CD19, RNMT, ETNPPL, ZBTB43, OLFM1, PER3, RNF39, SLIT2, SOWAHC, RBFOX1, IL2RA, NAAA, TPD52, MT4, TRRAP, DOP1B, ARAP2, TMEM176B, CD247, NBL1, MAP3K9, VSTM4, ADCY1, C3,
ZNF536, HLA-DMA, RHOF, NFKB1, CH25H, TAC1, PKP3, ZNF611, LEF1, TULP4, SSX1, SLC22A5, SH3GL2, CYP2C18, PTPRC, WNT5A, SEL1L3, MUC5B, B3GALT4, MSC, BRINP1, PPL, RPH3A, RTN1, MAGEA12,
BIN1, MEP1B, FAM13B, LDB3, KIF5C, CD81, CD68, DIO2, KIF5A, NCKAP1L, SORBS1, OCA2, FAT4, PREP, WRNIP1, SPARCL1, ABLIM3, PRDX1, ZMAT4, DIP2A, PCLO, MAFB, FMO2, NEFH, SCN1B,
ATP2A2, CRYBG3, EZR, L1CAM, THSD4, TRAF1, GRM3, PTGDS, ADAMTS3, CD302, CPQ, EXPH5, PNMA1, TBX21, CCR4, FZD1, ST7, SDC3, ECPAS, F13A1, A2M, AHNAK2, EN2, FBXL7, PGLS,
IGF1, PDZK1, SNAP91, TGM3, TBR1, FLNA, PTBP2, PDGFA, CD70, MYBPC1, CRISPLD2, ATP2B2, NID1, GRB10, ITK, DDX11, CDK5R1, MAD1L1, KLRK1, TPSAB1, NIPBL, PITPNA, POLR2B, SST, NFIB,
PLXNC1, KLF2, ODAM, ATP5MC2, NINJ1, NEDD4L, MYT1L, KAZN, ZEB2, ADAMTS5, MYH11, SASH1, PAX5, FNBP1, ZBTB10, SEMA4D, RASGRP1, ADAMTSL4, ACD, CCL8, PCSK5, ASTN2, IL2RG, TMEFF1, LILRB4,
ZNF189, RNF167, MFNG, ACTC1, KLHL41, COL15A1, EPB41L3, COL5A1, RAMP3, GOLGA2

Decreased expression (278):
SYPL1, TMCO1, PELO, TESPA1, NAA50, ESM1, TSPO2, MOCS2, TAL1, CPA1, TSLIG3A, HAS2, CELA3B, FGF5, MED20, CC2D2B, INS, NTAN1, E2F6, SUCLG1, ADA, MRPL35, AQP2, MTSS2, GYPC,
CTDSP2, WASHC4, TUBG1, KPNA1, PRKACA, PEX13, METTL22, PLOD2, SV2A, CTRB2, ARHGAP22, SLC18A3, YES1, SCN4A, TFDP2, PLA2G1B, TUFM, PPP1R2C, DSCAM, DHFR, DRAP1, CD46, DUS1L, DNTT, CELA2A,
SOCS5, CCT4, ETF1, TTC1, DHX16, TIAL1, ADIPOR1, CHAT, PTCD3, UQCRFS1, PA2G4, KRR1, PAFAH1B2, CDC50A, PSME2, METTL13, EDEM3, GSPT1, MEA1, LDAH, NELFE, RPLP1, CHRNA5, EI24, FLAD1,
CTRL, TRAPPC12, CLPB, ANGPT1, GIPC1, GPR135, ADAM9, AHSP, CTRC, MOK, CLCNKB, PLEKHA8P1, TRIM46, POP4, PSME4, RASSF8, CELA2B, RNF128, NOTCH4, NEDD4, ENPP1, RNF14, DR1, EEF1AKMT3, KCNK2,
TSPAN2, WDR26, ARPC2, TBCE, NIN, HOXC8, DYRK4, PIGK, TIMM22, MCFD2, TIMM8A, MMP28, RAB21, PCCB, POLR3C, PCYT2, MEPE, S100A5, SLC25A3, PNLIP, RAD23A, NUP133, NSFL1C, CDH3, CHD1L,
MCCC1, GCDH, XCR1, WRAP73, IBTK, OIP5, CMTR1, SSR1, PLPPR2, ATP2C1, TEX261, POGK, SLC22A11, ISCU, TMEM147, SNRPA1, PADI4, FIRRM, KLF3-AS1, MRPL20, RAD17, FAM30A, CSDE1, RUNX2, LTBP1,
DLAT, PKN2, HOXD10, MLEC, CYP2A13, AEN, RMDN3, DDO, MRPL9, DPF1, DDIT3, GLYR1, REEP5, RASA1, ABCB9, MROH7, PSMA6, UCP1, CCDC15, BTF3P11, CEP63, SHCBP1, ABCF1, EIF2B1, HMBS,
SSR3, RAB25, SLC4A1, MRPL16, TONSL, PRKAA2, SUMO1, LMO1, DYNLT3, ARHGEF26, PCDHGC3, TRIM17, ZNF204P, LMTK2, PPM1G, ALDH9A1, TEX13A, MYCN, TARBP2, HS3ST3A1, PIWIL1, ALAS2, CLPS, SAA3P, KLHL11,
RSPH14, PLSCR1, ELK3, NPLOC4, TNFRSF12A, ANKS1B, CLIC1, CMPK1, ACADM, ARPC5, H1-5, MYH4, HBD, SRBD1, SRP9, RFXAP, YIF1B, BMP7, NAGLU, SLC14A1, SLC12A1, ZNF710, PSME3, HCRTR1, NDC1,
SLC25A10, CCDC59, PDK1, GPR50, SLC66A1, GRAP, AP2S1, UBIAD1, NPEPL1, RPP40, KCNJ1, CNTN1, GYPB, EPCAM, POLD3, PARP2, RNF11, SCRG1, CMAHP, NCOA4, RNF7, GBE1, DHX29, TNFRSF10B, PNLIPRP1,
MICA, PFKFB2, BLM, ELP5, ZNF85, VEGFC, SAMM50, ATAD5, UBE2E1, UMOD, SNRNP25, SOX14, AKAP4, LLGL2, POLQ, KCNH1, UNG, ABCC5, ASF1B, HARS1, LRRN2, LRRC14, NKX3-2, COX17, GP1BB,
MTA2, AMT, PRAMEF11

Set: BRD-K57443386
